Set: MGS88 Murine 16week gastrocnemius mdx v ctl PMID 12133862
Species: Mus musculus
Database: Enrichr library SysMyo Muscle Gene Sets
Study: PMID:12133862
Set type: genes differentially expressed in disease samples or models against controls
Resource: http://sys-myo.rhcloud.com/

Down-regulated or lower (16):
Abcb4 Acsl1 Amd1 Cd59a Clip4 Hspa1a Kif1c Mgst3 Mstn Nrap Pex11a Satb1 Tfcp2l1 Usp2 Vldlr Xpr1
